Organism: Homo sapiens
Source: Harmonizome dataset CMAP Signatures of Differentially Expressed Genes for Small Molecules
Set type: small molecule perturbation
Association: gene-small molecule associations by differential expression of gene following small molecule perturbation
Measurement: gene expression by microarray

Increased expression (97):
IGSF6, ZNF747, TWF2, PLIN2, PITX1, ZNF324, COX6A2, DMPK, UBQLN4, GDF5, ARHGAP26, ARID3B, SYMPK, PDIA2, IQCE, ATP2B2, KCNH2, NXPH3, MARK4, OR12D2, ZNF862, GLRX3, ETNK2, PLXNB3, COL21A1,
APBB2, F3, MPL, DOK1, ATN1, IFNA17, PLEKHB1, GABRA2, ESR1, FLJ42627, KANK1, TP53I11, PKD2L1, NEAT1, BMP15, MRPL41, CACNA2D2, TBC1D2, TRAF3IP2, ZNF329, RNF122, ZFPL1, TMEM259, CEP135, ADORA1,
SMARCA2, DHRS7, FUT7, TCP10L3, FBLN1, CUZD1, FBXO4, APOBEC3C, CST8, ACRV1, WSB1, ZNF250, TRAPPC14, TRPM2, GRK2, RABEP2, EDNRB, FGF23, PRKAR1B, FXYD2, RGS12, HLA-E, CD53, GMPR, RNASE2,
RPS14, TMEM121, CACNA1H, IDS, EHMT2, TASL, SPARCL1, NKG7, SMC4, AAGAB, BCKDHB, KLF12, LTBP2, PLEKHM1, NFKB2, ABCB9, BIN1, RALGPS2, CORT, ZNF446, TRPM3, SPRY1

Decreased expression (99):
ZNF668, KLF3, FA2H, PDZRN3, DGCR11, TOM1L1, PACS1, LAP3, CAPG, MOGS, PDGFRL, DSE, IRF6, C21orf91, BCL9, CTDP1, NUDT13, SLC26A6, H2AC13, CCT6B, TSR2, VEGFB, SLC9A1, SMPDL3B, TOMM22,
FBXL2, ZNF442, EOGT, LMCD1, WASF1, RNF2, NECAB3, ASB9, DGAT1, ZNF552, RASSF1, SPANXC, ABHD17B, DOCK1, TSPYL2, ZNF787, DEAF1, DNAJC3, PRR3, SGK1, DHX57, SLC46A3, HSPBAP1, BAP1, ITGA2,
CRYBG1, SPSB1, PTPRE, ARHGEF26, TLN1, ALOX12P2, FKBP5, ZNF571, CLASP1, METTL16, IL17RA, SIDT1, PARD6A, TMA16, LRRC37A2, RBL1, BRAF, POLR3D, MED22, MINDY3, CIDEC, RAC3, CHKB, PPP6R1, MEFV,
CALCOCO1, CBX7, ALDH1B1, ITPKB, EFNA3, TEAD3, THNSL1, OLFML2A, TRAIP, ZNF34, TMEM267, ZCWPW1, CNKSR1, GNG7, LOC390998, HSD17B11, NKX3-2, ZNF211, SPRYD7, GSTT1, EGR3, LINS1, CAPRIN2, ZBTB48

Set: troleandomycin-1465
